# CPC014 VCAP 6H-s1014-10.0

Organism: Homo sapiens
Source: Enrichr library LINCS L1000 Chem Pert
Set type: genes differentially expressed after treatment with a drug or compound
Resource: https://clue.io/

Up-regulated or higher (25):
ARHGAP28, CA12, ZSCAN2, ZC3H7B, ZNF821, MARCKS, NOTCH1, PGRMC1, CDK2, GNB5, ZSCAN18, NAXD, CLTA, BOP1, CFAP45, SYK, ZNF862, ZNF83, ABL1, HSPA13, EP400, CBFA2T2, CYP2A7, CHRDL1, CIZ1

Down-regulated or lower (11):
COPB2, CPOX, DKK3, DSN1, FKBP4, GNL3L, IFRD1, ITGB4, NALF2, SLC29A1, SMNDC1
